Gene list: CPC006 SNGM 6H-BRD-K94325918-10.0
Species: Homo sapiens
Database: Enrichr library LINCS L1000 Chem Pert
Set type: genes differentially expressed after treatment with a drug or compound
Resource: https://clue.io/

Up-regulated or higher (97):
PYCR1, CENPS, SYNRG, MVB12B, ARMC9, LIMS1, IGHA1, HTRA1, CTRB2, IFNA2, SH3BP5, FBXO11, PLS1, ASRGL1, ZNHIT1, UBQLN2, AKTIP, DBH, CRB1, GPD2, ERLIN1, ATXN7L1, IL1R2, NR0B2, ARHGAP15,
NPRL3, ARHGAP25, ZSCAN12, AOAH, CLNS1A, PDS5A, GRID2, ADD3, NR0B1, ZNF839, CCDC6, NFIB, HDAC1, AMZ2, CCDC144A, CLCNKB, CHI3L1, ALDH3A2, LINC00472, ALDOB, PTK2B, HMBS, HHLA1, ASAP2, AVPR1A,
C6orf47, BAZ2A, CHRNG, SLC27A3, BIRC3, ATP6V0C, DTL, ATP2A3, ZYX, ADCY2, SEC63, ASMT, BCL6, BCAT1, CEP290, ERGIC3, ZNRF4, CEACAM5, CD40, ZNF93, FMO2, UGDH, CDH3, ANXA2P2, FAM234B,
AURKA, BRD3OS, CEP97, IL6ST, SERPINA6, HCRTR2, SYNGR3, ARID1A, CD69, DCUN1D4, BBX, ZP2, DUSP11, FUBP1, NTRK2, GNAS, APEH, G6PC2, OSBPL7, ZRSR2, ZPBP, CDHR1

Down-regulated or lower (66):
- ATP6V0E1 (ATPase H+ transporting V0 subunit e1)
- NUP93 (nucleoporin 93)
- DFFB (DNA fragmentation factor subunit beta)
- CEP135 (centrosomal protein 135)
- COX7C (cytochrome c oxidase subunit 7C)
- GSTZ1 (glutathione S-transferase zeta 1)
- NUS1P3 (NUS1 pseudogene 3)
- DIDO1 (death inducer-obliterator 1)
- CDC14B (cell division cycle 14B)
- IDUA (alpha-L-iduronidase)
- DNAH17 (dynein axonemal heavy chain 17)
- BAIAP3 (BAI1 associated protein 3)
- COLGALT2 (collagen beta(1-O)galactosyltransferase 2)
- CCHCR1 (coiled-coil alpha-helical rod protein 1)
- ELK4 (ETS transcription factor ELK4)
- FBXO9 (F-box protein 9)
- DPY19L2P2 (DPY19L2 pseudogene 2)
- AFF1 (ALF transcription elongation factor 1)
- ABR (ABR activator of RhoGEF and GTPase)
- MIIP (migration and invasion inhibitory protein)
- DNAJC4 (DnaJ heat shock protein family (Hsp40) member C4)
- APOC1 (apolipoprotein C1)
- MYO1F (myosin IF)
- AGPAT4 (1-acylglycerol-3-phosphate O-acyltransferase 4)
- RECK (reversion inducing cysteine rich protein with kazal motifs)
- LOC440434
- HUNK (hormonally up-regulated Neu-associated kinase)
- WSB2 (WD repeat and SOCS box containing 2)
- STK39 (serine/threonine kinase 39)
- HNRNPH2 (heterogeneous nuclear ribonucleoprotein H2)
- B4GALT3 (beta-1,4-galactosyltransferase 3)
- SMC3 (structural maintenance of chromosomes 3)
- KAZALD1 (Kazal type serine peptidase inhibitor domain 1)
- PRB1 (proline rich protein BstNI subfamily 1)
- HLA-DRA (major histocompatibility complex, class II, DR alpha)
- ACOX3 (acyl-CoA oxidase 3, pristanoyl)
- IL16 (interleukin 16)
- FAM184A (family with sequence similarity 184 member A)
- ACO2 (aconitase 2)
- HTR5A (5-hydroxytryptamine receptor 5A)
- TP53BP1 (tumor protein p53 binding protein 1)
- CUL9 (cullin 9)
- EDA2R (ectodysplasin A2 receptor)
- ARFIP2 (ARF interacting protein 2)
- CCND2 (cyclin D2)
- ENPP1 (ectonucleotide pyrophosphatase/phosphodiesterase 1)
- IFT122 (intraflagellar transport 122)
- CTNNA1 (catenin alpha 1)
- APMAP (adipocyte plasma membrane associated protein)
- ABCC6 (ATP binding cassette subfamily C member 6)
- ARL2BP (ARF like GTPase 2 binding protein)
- LOC440792
- PTN (pleiotrophin)
- TMEM230 (transmembrane protein 230)
- DSP (desmoplakin)
- SPAG7 (sperm associated antigen 7)
- ITCH (itchy E3 ubiquitin protein ligase)
- ATG9A (autophagy related 9A)
- DOCK6 (dedicator of cytokinesis 6)
- ERAL1 (Era like 12S mitochondrial rRNA chaperone 1)
- KNOP1 (lysine rich nucleolar protein 1)
- PDGFRA (platelet derived growth factor receptor alpha)
- ARMH3 (armadillo like helical domain containing 3)
- WNT7A (Wnt family member 7A)
- BAG3 (BAG cochaperone 3)
- ADRA1A (adrenoceptor alpha 1A)
